Organism: Homo sapiens
Source: Enrichr library LINCS L1000 Chem Pert
Set type: genes differentially expressed after treatment with a drug or compound
Resource: https://clue.io/

Up-regulated or higher (79):
ADH5 AGER AKAP8L AMOT AOX1 APEH ARHGAP35 ASRGL1 AVEN BBX BCL7C BIRC5 BMP8A BSPRY C5 CASP6 CCL25 CDC45 CDHR1 CES2 CHAF1B CNGB3 CYLD CYP2R1 CYP2W1
DAP DBH DICER1 DOCK6 DTNA EDA2R EN1 ENTREP3 ERBIN ERLIN1 FAM120A FBXL12 GAPDH GRIK1 HAVCR1 HNRNPA3 HSP90B1 HSPH1 IFT81 IGHMBP2 ITGB5 KLHL21 LOXL1 MAN2B1 MELK
NKAPD1 NREP PHGDH PKLR PLSCR2 PLXNA1 PODXL POLG2 PPAT PPWD1 PWP1 RBM15B RFPL2 RFX1 RPL18 SCP2 SLC29A1 SLC3A2 SMC1A SNCA SOD2 SPINK2 SYNGR3 VIPAS39 ZNF586
ZNF783 ZNHIT2 ZNHIT6 ZSCAN12

Down-regulated or lower (58):
CACNB2 RAB3GAP2 FAM50A ACTL7A NRG1 IGF1R ATP2B1 MTCL1 GABRR2 DDX5 DAG1 FBRS DNAH3 TMEM230 GABRA6 CUL9 HCN2 RIPOR1 PSMB10 DPY19L1 CDC14B CTSE ENPP1 EIF4EBP1 PEX1
PLEKHH3 CPNE6 ZNF862 CHML ARHGAP28 CDKN2A CRB1 CCL19 GAL AMPD1 CCDC92 ARID4B RAP1GAP CCZ1 CCT8L2 GPRASP3 CD33 ANPEP C2CD2 CA5BP1 PLCB3 NUBP2 ACSF2 HLA-DRA TLE6
JMJD6 CTNNA1 HTR3A ACTB CCNC ALDH4A1 APMAP FOXG1

Gene list: CPC006 NCIH1836 6H-l-sulforophane-10.0
